Organism: Homo sapiens
Source: Enrichr library LINCS L1000 Chem Pert
Set type: genes differentially expressed after treatment with a drug or compound
Resource: https://clue.io/

Up-regulated or higher (29):
- PTK2B (protein tyrosine kinase 2 beta)
- APEH (acylaminoacyl-peptide hydrolase)
- CROCC (ciliary rootlet coiled-coil, rootletin)
- UBE2C (ubiquitin conjugating enzyme E2 C)
- IKBKE (inhibitor of nuclear factor kappa B kinase subunit epsilon)
- RBM15B (RNA binding motif protein 15B)
- NFATC3 (nuclear factor of activated T cells 3)
- ASH1L (ASH1 like histone lysine methyltransferase)
- BIRC2 (baculoviral IAP repeat containing 2)
- CDHR1 (cadherin related family member 1)
- BRCA2 (BRCA2 DNA repair associated)
- SNCA (synuclein alpha)
- PRCP (prolylcarboxypeptidase)
- GTF2H3 (general transcription factor IIH subunit 3)
- CA14 (carbonic anhydrase 14)
- NOSIP (nitric oxide synthase interacting protein)
- NUP93 (nucleoporin 93)
- BBX (BBX high mobility group box domain containing)
- APOC4 (apolipoprotein C4)
- GRN (granulin precursor)
- C11orf71 (chromosome 11 open reading frame 71)
- NKAPD1 (NKAP domain containing 1)
- ASGR2 (asialoglycoprotein receptor 2)
- ADH5 (alcohol dehydrogenase 5 (class III), chi polypeptide)
- GGA1 (golgi associated, gamma adaptin ear containing, ARF binding protein 1)
- REX1BD (required for excision 1-B domain containing)
- RAP1GAP (RAP1 GTPase activating protein)
- RHOV (ras homolog family member V)
- APOE (apolipoprotein E)

Down-regulated or lower (26):
- ADCY9 (adenylate cyclase 9)
- BAZ2A (bromodomain adjacent to zinc finger domain 2A)
- BDH2 (3-hydroxybutyrate dehydrogenase 2)
- CDC14B (cell division cycle 14B)
- CFAP68 (cilia and flagella associated protein 68)
- CNOT7 (CCR4-NOT transcription complex subunit 7)
- COPZ1 (coat protein complex I subunit zeta 1)
- EAPP (E2F associated phosphoprotein)
- ETF1 (eukaryotic translation termination factor 1)
- FOXM1 (forkhead box M1)
- FUBP1 (far upstream element binding protein 1)
- IL1R1 (interleukin 1 receptor type 1)
- ITGB5 (integrin subunit beta 5)
- LDLRAP1 (low density lipoprotein receptor adaptor protein 1)
- LPCAT4 (lysophosphatidylcholine acyltransferase 4)
- MEAK7 (MTOR associated protein MEAK7)
- MYO1F (myosin IF)
- NENF (neudesin neurotrophic factor)
- NPM1 (nucleophosmin 1)
- NQO2 (N-ribosyldihydronicotinamide:quinone dehydrogenase 2)
- NR2E3 (nuclear receptor subfamily 2 group E member 3)
- NTRK2 (neurotrophic receptor tyrosine kinase 2)
- PCMT1 (protein-L-isoaspartate (D-aspartate) O-methyltransferase)
- PWP1 (PWP1 homolog, endonuclein)
- TBX10 (T-box transcription factor 10)
- ZNF10 (zinc finger protein 10)

Gene set: CPC012 PC3 6H-BRD-K08307026-10.0
